Organism: Homo sapiens
Source: Enrichr library RummaGEO DrugPerturbations 2025
Set type: genes differentially expressed after treatment with a drug or compound
Resource: https://rummageo.com/

Up-regulated or higher (195):
A2M, ACAA2, ACE, ACTR2, ADAM19, AHR, ANP32A, ANP32B, APOBEC3C, APOL6, ARHGDIB, ARL6IP5, ARPC1B, ARPC3, ATP5F1E, B2M, BACC1, BST2, C1R, C1S, C7orf57, CALM1, CALR, CALU, CANX,
CAP1, CARD6, CD4, CD53, CD63, CD68, CD74, CDH11, CERKL, CHST2, CLEC17A, CNN2, COL3A1, COL4A2, COL6A3, COTL1, CPVL, CPXM1, CST3, CTSB, CTSC, CTSK, CTSL, DAZAP2, DHRS7,
DNASE1L3, EGFL6, EID1, EMP3, F8A2, F8A3, FCER1G, FEM1C, FGL2, FKBP1A, FLNA, FMOD, FN1, FSCN1, FTH1, FTL, FUCA2, GAPDH, GLIPR2, GNAI2, GOLM1, GOLM2, GPNMB, H2AC20, HEG1,
HLA-A, HLA-B, HLA-C, HLA-DMB, HLA-DOA, HLA-DPA1, HLA-DQA1, HLA-DQB2, HLA-DRA, HLA-DRB1, HLA-DRB3, HLA-E, HNRNPC, HSP90B1, HSPA5, HSPA8, HTRA1, IFI30, IFITM1, IL2, INA, INSRR, ITM2C, KCNK10, KCNQ5,
LAP3, LAPTM5, LDHAL6A, LGALS3, LGMN, LIMS1, LRRC15, LTBP1, LUM, LYZ, MAN2B1, MAP3K19, MAP4K4, MASP1, MCUB, MMP11, MMP2, MPEG1, MSN, MXRA5, MYH4, MYL12A, MYL12B, MYL6, MZB1,
NCR1, NELL2, NIBAN1, NPC2, NPM1, NYAP2, OAZ1, OGDHL, OVCA2, PACSIN1, PARK7, PCBP1, PCOLCE, PDIA3, PFN1, PLEK, POTEF, PPIB, PRKAR1A, PSME1, PTPRE, RAB31, RAC2, RCN1, RHOA,
RNASE1, RPL19, RPN1, S100A4, S100A6, SCGB1D1, SELENOP, SERPINE2, SERPING1, SET, SFRP2, SFTPA2, SHISAL2A, SHPK, SIGLEC7, SLC6A20, SLC7A8, SOD1, SPIB, SRGN, SRP14, TGFBR1, THY1, TIMP1, TMEM176B,
TMSB10, TMSB4X, TNFRSF21, TNNC1, TOX4, TPM3, TREM2, TREML2, TUBB, TXNDC5, TYROBP, UBA52, UBB, UBC, UNC5A, VIM, VPS72, XCL1, XCL2, YBX1

Down-regulated or lower (221):
VPS36, IL20RA, AFMID, GSTA3, RAPGEF3, TDRD5, RFESD, CYP4X1, LIPH, UBN2, CORIN, DCST1, CERS6, ALDH3A2, AFM, CFAP74, ADGRG6, MCF2L, ATP13A5, SLTM, NBPF10, PHYHIP, ARHGEF26, GLS2, PARD3,
ADGRD2, MYH14, SPDYE18, PRKN, PRODH, CEACAM7, CALCOCO1, TMEM132B, WNK2, PITPNM3, SYT17, SOX6, GSTT2B, CD163L1, RASSF6, PCLO, PCDHB13, DPP10, CHRM2, PTPRH, CFAP44, CMYA5, DNMBP, LIPK, PLCH2,
ZNF577, EPHX2, CDH4, POU2F3, TMEM254, CENPU, IL17RE, PNPLA7, PPM1J, VWA2, CDX4, FBXW7, LMBR1, GSTA4, MIPEP, ARHGEF37, SLC22A8, GPT, EXPH5, CHP2, PLEKHA7, MATCAP2, IGSF9, PCDHGB4, SUSD2,
SPTBN2, STARD5, OR2A14, GABBR1, PCDHGA6, KRT36, MPP2, CLDN8, SCIN, PCDHGB6, CCER2, LPA, MYO3A, PCDHGB1, EXOC6B, WDR72, ELL3, PPFIBP1, CYP4B1, BCAR3, PRKCSH, CYP4F12, USP54, GSTM2, AGR3,
GPC2, GRHL2, ISL1, IL11RA, PCDHGA8, EFCAB6, CA3, KAT2A, CA9, TMPRSS6, ZC2HC1A, ZSCAN4, CYP3A5, PLEKHG5, KRT40, HSD17B13, KLRF2, LRSAM1, DCST2, ANKRD18A, COL4A5, PCDHGA4, KRT20, GATA3, FAM90A24,
FAM86B1, FAM90A11, ZNF676, WIF1, EFHC2, ANKDD1B, GRTP1, MUC20, CYP2W1, CA1, RORC, NUAK1, CCDC171, PGAP1, RAPGEFL1, OR2T5, C5, SP8, MYOM2, SCEL, NOS1AP, PDZD2, MYO15B, ITPR3, L3MBTL4,
WNT2B, EPN2, PCDHB9, ARHGEF28, USP40, LHFPL7, CLEC2A, FAM227A, TRPV6, PCDHGB3, FAT2, PPIAP59, SOX5, BEST2, ARHGEF19, SGSM1, PLLP, PIK3C2G, IL34, ERBB4, SLC25A27, HSF4, HYI, C3orf52, NEBL,
PTPN14, ACADL, CFAP70, NBPF26, SLC26A5, MTMR11, RPS6KA6, TRPV1, IQCN, ADGRF4, DNAH11, CACNA1H, SYNE2, FANCE, BUB1B-PAK6, EPHB1, SLC13A3, SLITRK6, CES4A, GDPD2, KLK1, PHYHD1, PCDHA8, CCL16, COL4A6,
KRT77, TNFRSF19, CDH22, EEF2K, ZNF471, HIF3A, SLC35D3, CFTR, PLXNA3, SNTG2, TOP6BL, CCL27, RABL2B, PCDHGB5, PCDHGA7, WNT3, CYP39A1, PTPN21, MEGF6, IL20RB, ZNF135

Gene list: GSE193351 4 V 2 RUXOLITINIB HUMAN
Study: GSE193351
